# TNIK knockdown 96h PC3

Organism: Homo sapiens
Source: Enrichr library L1000 Kinase and GPCR Perturbations
Set type: genes differentially expressed after knockdown, knockout, mutation or overexpression of the named gene
Resource: https://clue.io/

Up-regulated or higher (300):
GRK5 PRX ASPSCR1 OMP WHRN MAP2K5 NECAB2 FAM32A GIP PATJ NHLH1 IRF2 GMIP RUNX1 FIG4 PRMT2 ARHGAP17 ROM1 ACTG1 LIPA TP53I11 DDX46 ZNF580 POLRMT NOD1
RPL37A IGFBP5 TCP10L3 MKRN7P HES1 ADAMTS8 PRKAB1 MXD3 PRDM12 CD4 CLDN11 COQ7 SPI1 INPP5D RXRG CRB1 SLC52A1 SLC9A3 PIBF1 MAB21L4 AGER DCAF13 GOT1 LOC730227 AGFG1
CAMK1D RPS2P45 MRE11 LOC100130741 SHPK INTS15 YEATS2 PPP6R2 SYNGR1 LY6G5C KCNA1 ECE2 FFAR3 SLC25A12 CAT TUBGCP4 NOL8 ZNF280B POU3F4 RHOF KCNJ5 JRK PLIN3 DGKG GCGR
GTPBP1 GARRE1 DRD2 RECQL5 PRDM4 RBM4B UNC45A IQSEC1 SCFD1 DUSP4 PACSIN3 CCT8L2 LRRN2 MXD1 SFRP5 FUCA1 HSPA8 NEU2 NPR3 EIF2B5 RPS16 ZNRF4 KIFC3 SNCG UFC1
AGRN FDFT1 UBXN1 PCNX2 THUMPD1 AANAT LOC100505870 UNKL HRH3 NUDT3 OGA CHMP5 USP22 FAM182B KLHL1 PPARD TDRD1 CDK5 GLRA2 PPIP5K1 IL18BP GABRR2 RREB1 HROB LRRFIP1
ZNF362 PPP1CA ZNF10 ZFP36 GEMIN8 AKAP7 NOS1 CACFD1 ABCA7 ARPC3 GRIA1 PKD1L1-AS1 RAP1GAP TBPL1 MTHFSD MGAT5 TMEM131L DGCR6L CARD10 ARHGAP19 NSD3 PLEKHA8P1 MGAT3 LOC220077 BTNL2
DISC1 CST8 SEC14L3 CKS2 TRIP12 CRYGD PRKCD MADCAM1 SLC35A1 MYBPC3 TP53BP1 PHC2 SCMH1 HFE LCT MYH15 GALR3 MBL1P SCN8A PIP4K2B MASP1 RPS6KA2 MOB1A DAXX MTSS2
ARFGAP3 TMEM62 SLC35E2B CDK3 PHF2 TGM5 MC2R CRH NCLN LILRA5 HNRNPK CD1E POMT2 PHYHIP ARL4D GPR6 SLC27A2 NGB RBFOX1 STAT3 CLTB RBM7 KANK3 TRAF6 CHRNA6
TNPO3 TINF2 TMED3 ARMC7 TBL1X MAPKAPK3 SRP19 H2AC18 CATSPERG PLAAT4 NKRF NCKIPSD KRTAP1-1 KATNIP FAAP24 RRS1 CSPP1 BCL3 GATA2 ZC3H7B RARB THOC1 GNAQ ABHD17A XKR8
ST3GAL2 CYP2A7P1 SLC25A23 HTR5A CRYGA RBPJL RNF31 H1-1 LIMD2 CCDC57 NRL SERPIND1 PTMS LAGE3 DMAC2 POLR2E MYCBP ZNF248 USP29 CACNA1G DPP3 PNRC1 MYL9 EAPP VPS54
PLPPR1 POU2F2 CCNG2 HS3ST1 REPS1 ZFP36L1 HS2ST1 H2AP CASS4 ENAH SDHB DMTF1 SEMA6B BARX1 TRBC2 TIMP2 SLC6A6 FER1L4 SOX4 MTHFS MRPS15 LRP1 TWF2 PPARG GATB
GTF3C5 SARDH RBMS2 TMEM143 MAP1A ZC3H12A ZNF428 PSMD5 DRC3 VWA7 PRIM2 SATB2 NPM1 ACTA2 GATA1 RNF122 ETV3 MIR622 MTNR1B ADI1 KSR1 ROBO4 PROP1 PDYN RBM12B-AS1

Down-regulated or lower (300):
AAGAB, ABCF2, ABI3BP, ACE, ACHE, ADAM2, ADAM5, ADCY2, AGGF1, AGPAT4, AGPAT5, AHCYL2, AIMP1, AMOT, AMPH, ANAPC5, AP3S1, APBB1, ASNS, ATG12, ATG2B, ATP5MC1, ATP5MC3, AVPR1A, AVPR1B,
BCL7A, BFSP2, BMP8A, BMPR1B, BMX, BRD7P3, BUB1, C1orf105, CCDC88C, CCR4, CD81, CDC20, CDC27, CDC42, CDCA3, CENPA, CENPT, CEP290, CEPT1, CHAC1, CHD2, CHD7, CHRM2, CHST3, CILP,
CISD1, CLASP2, CLEC1A, CMKLR2, COG2, COQ6, COX10, COX8A, CREB1, CRY2, CRYBB2P1, CSK, CTAGE11P, CTSL, CYP2C19, DDI2, DDX28, DEPDC1, DERL2, DESI1, DHX58, DICER1, DMAC2L, DNASE1, DSCR4,
DUS2, DUSP14, DUSP3, DYNC1LI2, EFCAB14, EFHC2, ELAC1, ELOVL2, ELP5, EMC3, EPYC, ERAP1, ERC1, ESYT1, FAM114A2, FGF23, FKRP, FOXM1, FRMD8, FXN, G6PC3, GAB2, GABRQ, GAGE3, GFM1,
GFRA1, GLE1, GLYR1, GMPPB, GNPDA1, GOLGA2P5, GON4L, GOSR2, GSTA1, GTF3A, H2AZ1, HADH, HCG26, HCN4, HIC1, HIRIP3, HLA-DPA1, HMMR, HNF4G, HNRNPH3, HRH1, HSDL2, HSF2BP, HTN3, IAPP,
IFNA10, IFNA2, IFNAR2, IFT122, IGHG1, IL1RAPL1, IL36G, INSL5, KIAA0040, KLHL22, KLHL27, KRT32, KRT34, KRT37, KRTAP2-4, LAMP2, LARP4, LAX1, LBR, LBX1, LCMT2, LFNG, LINC00574, LINC01558, LINC01587,
LOC100287483, LOC51145, LRRC20, LRRC37BP1, LY6G6C, MAP7D3, MAPK8IP2, MC5R, MCM3, MCM4, MCOLN3, METTL16, METTL5, METTL8, MIA2, MOS, MOXD1, MTOR, MYC, NCAPH2, NCBP1, NDUFA5, NFX1, NISCH, NOC4L,
NPAT, NPHP1, NRF1, NUDCD3, NUDT11, NUP98, ODZ3, OR12D3, OR1A1, OR2H1, OR7E19P, OSM, OTUD4, PAX4, PAX5, PBOV1, PBX1, PCDHGC3, PDK3, PHKA1, PIK3R4, PKMYT1, PLA2R1, PLEKHH3, POLR2J2,
POMP, PON3, PPP1R37, PRKAA2, PRKG1, PSKH1, PSMD7, PTGIS, PTPRE, PTTG1, QPCTL, RAD51, RAD54B, RAN, RANBP10, RAPGEF3, RASA1, RBM5, RBMY2FP, RCHY1, RET, RGS17, RHBDD3, RHPN1-AS1, RPIA,
RPL23A, RPL32, RPL7A, RPLP0, RPS12, RTEL1, RTF2, RTL10, SAFB2, SAGE1, SEMA7A, SERPINB13, SGCB, SH3TC2, SLC2A10, SLC49A3, SLC6A4, SLC8B1, SMAD4, SNX6, SORBS2, SOX2, SPAG7, SRSF10, SRSF6,
SS18L2, SSR3, SYNE1, SZT2, TADA2A, TAF12, TAF6L, TAOK2, TAPBP, TARDBP, TAS2R7, TBC1D29P, TBXA2R, TEDAR, TIMP1, TIPARP, TLCD3A, TMED5, TMEM50A, TMEM80, TNIK, TNPO1, TRAF3, TREX2, TRIM10,
TRMT11, TSR1, TTBK2, TTPA, UBN1, UBQLN3, VPS8, WASHC5, WRNIP1, YY2, ZCCHC4, ZDHHC18, ZEB1, ZNF107, ZNF23, ZNF276, ZNF34, ZNF385D, ZNF623, ZNF671, ZNF695, ZNF821, ZP2, ZSCAN18, ZSWIM1
